Gene set: BRD-K64857848_XMD-885_A375_24_h_3.33_um
Species: Homo sapiens
Database: Harmonizome dataset LINCS L1000 CMAP Signatures of Differentially Expressed Genes for Small Molecules
Set type: small molecule perturbation
Association: gene-small molecule associations by differential expression of gene following small molecule perturbation
Measurement: gene expression by L1000 assay

Increased expression (52):
- 1060P11.3
- ALDH2 (aldehyde dehydrogenase 2 family member)
- ALDH3A2 (aldehyde dehydrogenase 3 family member A2)
- ALDOA (aldolase, fructose-bisphosphate A)
- AQP1 (aquaporin 1 (Colton blood group))
- ARMCX2 (armadillo repeat containing X-linked 2)
- ATP6V0D1 (ATPase H+ transporting V0 subunit d1)
- CAPG (capping actin protein, gelsolin like)
- CD99 (CD99 molecule (Xg blood group))
- CDC42 (cell division cycle 42)
- CDC50B (cell division cycle 50 P4-ATPase accessory subunit B)
- CDH1 (cadherin 1)
- CEMIP2 (cell migration inducing hyaluronidase 2)
- CHRDL1 (chordin like 1)
- CKB (creatine kinase B)
- CLU (clusterin)
- COX7A1 (cytochrome c oxidase subunit 7A1)
- CTSD (cathepsin D)
- CYP1B1 (cytochrome P450 family 1 subfamily B member 1)
- ETV1 (ETS variant transcription factor 1)
- FABP5 (fatty acid binding protein 5)
- FMOD (fibromodulin)
- G0S2 (G0/G1 switch 2)
- GAPDH (glyceraldehyde-3-phosphate dehydrogenase)
- GULP1 (GULP PTB domain containing engulfment adaptor 1)
- H2AC6 (H2A clustered histone 6)
- HOPX (HOP homeobox)
- KRT15 (keratin 15)
- KRT19 (keratin 19)
- KRT7 (keratin 7)
- LAMP3 (lysosome associated membrane protein 3)
- LEPR (leptin receptor)
- METRN (meteorin, glial cell differentiation regulator)
- NQO1 (NAD(P)H quinone dehydrogenase 1)
- OAT (ornithine aminotransferase)
- PDE4B (phosphodiesterase 4B)
- PLPP3 (phospholipid phosphatase 3)
- RGCC (regulator of cell cycle)
- RPL37A (ribosomal protein L37a)
- SCGB2A1 (secretoglobin family 2A member 1)
- SCGB2A2 (secretoglobin family 2A member 2)
- SERPINA3 (serpin family A member 3)
- SLC15A2 (solute carrier family 15 member 2)
- SLC39A8 (solute carrier family 39 member 8)
- SPINT2 (serine peptidase inhibitor, Kunitz type 2)
- SQSTM1 (sequestosome 1)
- TACSTD2 (tumor associated calcium signal transducer 2)
- TFPI (tissue factor pathway inhibitor)
- TMEM47 (transmembrane protein 47)
- TPD52L1 (TPD52 like 1)
- TUBA1A (tubulin alpha 1a)
- ZSCAN18 (zinc finger and SCAN domain containing 18)

Decreased expression (45):
COL1A2, COL5A1, EPHA3, IGL, GOLGA8A, NAXD, FGFR3, IFITM2, SPINK1, SEMA3C, P3H2, LAMC1, PYCR1, TCEAL9, LGALS4, SORBS3, MRPS30, MGAM, MAGEA3, MAGEA6, TRIB3, PSAT1, COL3A1, ME2, PXDN,
ADCY1, CCL20, IFITM3, NEAT1, HLA-DQA1, S100P, USP34, LOXL2, POSTN, GDF15, SLC27A2, BEX3, IL1R2, TEX10, LSM6, MAGEA5P, SNX7, IGF1R, IGFBP3, MAGEA12
